# G-Quadruplex Secondary Structure Hnrnpf GSE107542 1

Organism: Homo sapiens
Source: Enrichr library RNAseq Automatic GEO Signatures Human
Set type: genes differentially expressed between conditions of a GEO RNA-seq study

Up-regulated or higher (250):
A4GALT, ABCC5, ABCG1, AC026348.1, AC255361.1, ADAM19, ADAMTS15, ADAMTS6, ADGRF4, ALDH5A1, ANKEF1, ANKRD6, ANO4, ARHGAP24, ARHGEF4, ARHGEF6, ARSD, ATP9A, ATPAF2, B4GALNT3, BMP1, BTC, C1orf74, CALHM5, CALML5,
CAMK4, CARD11, CARD6, CCDC92, CDHR1, CEACAM6, CEMIP, CEMIP2, CFAP91, CH17-431G21.1, CHPF2, CLBA1, COL22A1, COL5A2, CPE, CRABP2, CRIP2, CTD-2192J16.20, CWH43, CXCL5, DACT1, DCBLD1, DHRS1, DIRAS3, DLG4,
DNMT3B, DUOXA1, DYNLT3, EDEM2, EDNRA, EFHC2, EIF3CL, EMC10, ENTPD3, ENTPD7, EVPL, FLG, FRY, FUT3, FYB1, GALNT4, GALNT5, GANC, GBP6, GGT6, GLCCI1, GPNMB, GPR161, GRAMD4, GRHL1,
GRIP1, GUCY1A1, GUCY1B1, H1-2, H2AC19, H2BC12, H4C15, HEPH, HES4, HMCN1, HNRNPH1, HYDIN, IKZF2, IL17RA, IL1B, IL1RN, IL36G, INPP5J, IRX6, ISG15, ITGA4, ITM2C, KANK4, KCNG1, KIAA1549L,
KIF13B, KIFC2, KLK10, KLK11, KLK14, KLK7, KREMEN1, KRT10, KRT13, KRT222, KRT23, KRT77, LANCL3, LAYN, LIPH, LPIN3, LRP3, MAB21L4, MACROH2A2, MAP1B, MAP2, MATCAP2, MCAM, MEIS3, MFAP2,
MFAP3L, MFGE8, MME, MMP2, MMP7, MRAS, MRGPRX3, MSRB2, MSRB3, MYH14, NDRG2, NEBL, NECTIN4, NLRP1, NOTCH3, NRARP, NRCAM, NSG1, NTN4, ORAI2, OSTM1, PALMD, PC, PCDH1, PCDHAC1,
PCDHAC2, PCDHGA12, PDPN, PERM1, PGAP4, PGBD5, PGGHG, PLA2G7, PLAUR, PLD1, PLEKHG1, PLEKHG2, PLEKHG6, PLEKHM1, PLXDC2, POF1B, PTGES, PTGS2, PTPRZ1, PWWP3B, RABGGTA, RAET1G, RARRES1, REPS2, RHOBTB1,
RHOV, RNF128, RNF144A, ROS1, RP11-295K3.1, RP11-343C2.9, RUNDC3A, SAMD9, SAMD9L, SCEL, SCG5, SDSL, SEL1L3, SEMA3A, SEMA4A, SEMA5B, SEPTIN5, SERPINB1, SERPINB13, SERPINB2, SERPING1, SHROOM4, SLC12A6, SLC13A5, SLC22A3,
SLC45A4, SLC46A3, SLC5A1, SLC6A14, SLC9A2, SLIT3, SMAD9, SMO, SORBS2, SOSTDC1, SPACA9, SPINK5, SPOCD1, SPTSSB, STX1A, SYK, SYNE1, SYTL4, TATDN2, TCF7, TCTA, TIMP2, TIPE3, TK2, TMEM132A,
TMEM184A, TMEM45B, TMPRSS11E, TP53I11, TPM2, TPPP, TTC9, TTLL7, UCN2, USP54, VPS36, VTCN1, WIPI1, WNT5A, XXBAC-BPG32J3.22, YPEL2, ZNF320, ZNF365, ZNF467, ZNF512B, ZNF704, ZNF737, ZNF75A, ZNF880, ZSCAN30

Down-regulated or lower (250):
ABHD2, ABHD5, AGK, AK4, AKR1A1, AKT3, AL513122.1, ALDH16A1, ALDH3B1, AMMECR1, ANKRD22, AP1G1, APBB2, APEH, APOBEC3F, ARHGAP19, ATE1, ATP6V1G2-DDX39B, ATP8B3, AVL9, AXL, BAG2, BCKDK, BIRC3, BMP2K,
BTBD7, BZW2, C9orf40, CALU, CBR1, CCDC25, CCDC77, CCND2, CD320, CEBPD, CENPN, CENPV, CFAP97, CHCHD3, CHD7, CHRAC1, CHTF18, CHUK, CIAO2B, CLDN15, CMBL, COL8A1, COPS7A, COPZ1, COQ10B,
COQ2, COX10, CREG1, CYP27B1, DASS-161H22.6, DDAH1, DDIT4, DEPDC1, DHFRP1, DLG5, DMAC2, DNAAF10, DNAJC6, DPAGT1, DRAM1, DZIP3, EAF1, EARS2, EBI3, EEFSEC, EIF2S1, EIF5A2, ERO1A, ETHE1, FAM89A,
FAM91A1, FBXL14, FBXO21, FDXR, FERMT2, FGF11, FIBP, FKBP14, FNTA, FURIN, G2E3, GALE, GALNT3, GAPVD1, GCH1, GDF11, GFPT1, GFUS, GLIS2, GLS2, GNB1L, GNB4, GOLGA1, GPD2, GRAMD1A,
GRK3, GSDMD, GTF3C3, GTPBP1, GUF1, GUSB, HADHB, HAUS4, HEBP1, HGH1, HIP1, HIPK3, HMGB1, HNRNPF, HOXC8, HSD17B8, HSDL2, HSPA1B, IL10RB, IL1RAP, INTS11, IQGAP3, KCTD20, KIF17, KIFAP3,
LA16C-306E5.2, LAMTOR2, LHPP, LIG1, LIMK1, LRRC58, LTB, LY6K, LYPLA2, MAIP1, MAMDC4, MANEAL, MAPK6, MED19, MED6, METTL4, MRM1, MRRF, MTX1, NAA50, NAPG, NEDD4, NHEJ1, NHSL2, NKX1-2,
NLN, NPRL3, NT5C, NT5E, NUDT3, OGFRL1, OSBPL10, OSGEP, PCNX4, PCSK9, PDLIM2, PEG10, PEX6, PHF20, PIK3C2A, PITHD1, PLA2G12A, PLEKHA3, PLOD2, PM20D2, POC1B, POFUT4, POLD1, POLR2G, POLR3H,
PPFIBP1, PREPL, PRKAG1, PRKRA, PSMB8, PSTPIP2, PTP4A2, PYCR1, RAB27A, RAB43P1, RASGRF1, RBPJ, RCC1, RCN2, RHBDF2, RHOT1, RP11-34P13.15, RP11-673C5.1, RRM2B, RUMY2, SAA2, SAMHD1, SDHD, SENP2, SFRP1,
SFXN1, SGMS1, SHMT2, SLC18B1, SLC25A10, SLC25A40, SLC27A1, SLC39A9, SLC50A1, SLC6A6, SLC71A1, SLC7A6, SLIT2, SMG9, SNX5, SPIN4, SSR1, ST6GAL1, STAMBPL1, STRADB, STX3, SYNJ2BP, TACC1, TFRC, TGM4,
THEM6, TIMM17B, TMEM184B, TMEM214, TNF, TNFRSF6B, TP53RK, TPD52L2, TRPM4, TSKU, TST, TTC38, TXNDC5, UBAC1, UBXN2A, UCHL1, VARS2, VPS54, WDR24, WDR55, XXBAC-BPG246D15.9, ZMPSTE24, ZNF511-PRAP1, ZSWIM1, ZYG11B

Study: GSE107542
